CRCGN013_HEPG2_24H:L11
Homo sapiens, Harmonizome dataset Carcinogenome Chemical Perturbation Carcinogenicity Signatures

4-chloro-4'-aminodiphenylether 2.45 um perturbation at 24 h in HEPG2 (Carcinogenome)

Set type: small molecule perturbation
Association: gene-small molecule perturbation associations by differential expression of gene following small molecule perturbation
Measurement: gene expression by L1000 assay

Increased expression (20):
CHN1, MYLK, UBQLN2, NR3C1, LCN2, NPDC1, HOXA10, EAPP, PACSIN3, SNCA, DNAJC15, RRS1, MTERF3, CYCS, CYB561, NOSIP, GADD45A, IKZF1, FOS, HERPUD1

Decreased expression (19):
- RPS4Y1 (ribosomal protein S4 Y-linked 1)
- IARS2 (isoleucyl-tRNA synthetase 2, mitochondrial)
- DSG2 (desmoglein 2)
- TARBP1 (tRNA guanosine 2 -O-methyltransferase TARBP1)
- TLCD3A (TLC domain containing 3A)
- ZNF586 (zinc finger protein 586)
- HSD17B11 (hydroxysteroid 17-beta dehydrogenase 11)
- CCNB2 (cyclin B2)
- CDC20 (cell division cycle 20)
- LDHD (lactate dehydrogenase D)
- PCNA (proliferating cell nuclear antigen)
- ZW10 (zw10 kinetochore protein)
- SLC35F2 (solute carrier family 35 member F2)
- RRP12 (ribosomal RNA processing 12 homolog)
- DDX3Y (DEAD-box helicase 3 Y-linked)
- ICAM3 (intercellular adhesion molecule 3)
- CCNB1 (cyclin B1)
- LGALS4 (galectin 4)
- DHRS7 (dehydrogenase/reductase 7)
